Gene set: Mifepristone_A-172
Species: Homo sapiens
Database: Harmonizome dataset Tahoe Therapeutics Tahoe 100M Perturbation Atlas
Description: Mifepristone perturbation in A-172 cell line (Tahoe Therapeutics)
Set type: drug perturbation
Association: gene-drug perturbation associations by differential expression of gene following drug perturbation
Measurement: gene expression by RNA-seq

Increased expression (100):
ABCA1 AKAP12 TMSB10 AHNAK VIM ENO1 SERPINE1 SPARC CALR MT2A NFE2L1 HSP90AB1 COL5A1 MYL6 C1D FTH1 POTEF LDHA PRSS23 UCHL1 ENO2 BNIP3 PTMA THBS2 B2M
IFITM1 PPP1R15A ADAMTS6 MYH9 ANXA1 RPL23 EEF2 RPS3 ITPR3 AHNAK2 PODXL FLNA FTL LOXL2 GARS1 EZR EIF4A1 PKM YWHAG ANKRD11 ZFP36L1 ACTG1 ZC3HAV1 IFITM3 CD109
HSP90AA1 CSTB UAP1 S100A6 EIF1 L1CAM AP2M1 TPM3 PDXK SLC39A11 PCBP2 RPL37A DENND4C RPL3 MCL1 RPS12 STK10 HAUS6 CDPF1 IFIT2 HERPUD1 UBE2R2 CRMP1 DDIT4 SRRM2
P4HB PDIA6 COL4A1 LRRFIP1 COL7A1 GOLGA2 LOX FAM13A DNAJC5 MMAB BHLHE40 RPS19 NPM1 APP SORBS2 S100A11 SAR1A RPL27 YBX1 ADAM17 LINGO2 CSDE1 ACLY SLC2A1 CDH2

Decreased expression (100):
DCBLD2 GAPDH HSPA5 PLAT CD44 TFPI FNDC3B S100A10 NUCKS1 CALM2 UBC ELL2 STC1 DLG1 RUNX1 AP2B1 CD99 SCD SBF2 MB21D2 SIPA1L3 CCND1 TEAD1 ITGB1 ANKRD10
GNB4 CDK6 CENPF IRF2BP2 TAOK1 SPATS2L AGPAT5 ASH1L ERO1A MAP3K2 HIP1 MAP4 ACTR2 PTK2 NFKBIZ RASA2 SMYD3 ARID4B STAT1 RAI14 TPT1 PARD3 TRIM56 CANX FNBP1
EHBP1 GLIS3 FCHSD2 VDAC1 CUX1 LCOR WWTR1 MX2 MARCHF6 NAV1 HNRNPA2B1 PDIA3 RICTOR KDM3A NT5C2 ASPM OGA ARFGEF3 SETD5 SMC4 PLOD2 FBN1 FBXL7 WSB1 SPAG9
MEIS2 RAB10 FUS CLTC AFF4 HIVEP3 AP3B1 BNIP3L AGAP1 COL3A1 ERBIN SSBP2 IQGAP1 IER3 TM4SF1 FNIP1 KIFAP3 SDK1 XPO1 IL6ST NF1 BRIP1 BMPR2 TRIO NIPBL
